GSE149075_6_v_11_foxa2_mouse
Mus musculus (genes given as human orthologs), Harmonizome dataset RummaGEO Gene Perturbation Signatures

rna seq wt t09 liver age 8 12 weeks vs rna seq foxa2 ko veh liver age 8 12 weeks (RummaGEO, )

Study: GSE149075
Link: https://rummageo.com/term-search?q=GSE149075
Set type: gene perturbation
Association: gene-gene perturbation associations by differential expression of genes across RNA-seq samples from NCBI GEO
Measurement: gene expression by RNA-seq

Increased expression (87):
- ACSS3 (acyl-CoA synthetase short chain family member 3)
- ADAMTS6 (ADAM metallopeptidase with thrombospondin type 1 motif 6)
- AMDHD1 (amidohydrolase domain containing 1)
- ANXA5 (annexin A5)
- AP3M1 (adaptor related protein complex 3 subunit mu 1)
- APOC3 (apolipoprotein C3)
- ARRDC4 (arrestin domain containing 4)
- AS3MT (arsenite methyltransferase)
- ATOH8 (atonal bHLH transcription factor 8)
- BAG4 (BAG cochaperone 4)
- BCL10 (BCL10 immune signaling adaptor)
- CA11 (carbonic anhydrase 11 (inactive))
- CALCOCO1 (calcium binding and coiled-coil domain 1)
- CBS (cystathionine beta-synthase)
- CCNO (cyclin O)
- CDO1 (cysteine dioxygenase type 1)
- CLN6 (CLN6 transmembrane ER protein)
- CRYBG2 (crystallin beta-gamma domain containing 2)
- CYP17A1 (cytochrome P450 family 17 subfamily A member 1)
- CYP27B1 (cytochrome P450 family 27 subfamily B member 1)
- DDAH1 (dimethylarginine dimethylaminohydrolase 1)
- EI24 (EI24 autophagy associated transmembrane protein)
- ENPP5 (ectonucleotide pyrophosphatase/phosphodiesterase family member 5)
- FHIP1A (FHF complex subunit HOOK interacting protein 1A)
- FLCN (folliculin)
- GANC (glucosidase alpha, neutral C)
- GLUD1 (glutamate dehydrogenase 1)
- GM2A (ganglioside GM2 activator)
- HIPK3 (homeodomain interacting protein kinase 3)
- HYKK (hydroxylysine kinase)
- IGFBP4 (insulin like growth factor binding protein 4)
- IL1RAP (interleukin 1 receptor accessory protein)
- IL6R (interleukin 6 receptor)
- JUNB (JunB proto-oncogene, AP-1 transcription factor subunit)
- MAP3K12 (mitogen-activated protein kinase kinase kinase 12)
- MMD (monocyte to macrophage differentiation associated)
- MYO1E (myosin IE)
- MYO6 (myosin VI)
- MYORG (myogenesis regulating glycosidase)
- NECAB1 (N-terminal EF-hand calcium binding protein 1)
- NR1I3 (nuclear receptor subfamily 1 group I member 3)
- NRP2 (neuropilin 2)
- OR51F1 (olfactory receptor family 51 subfamily F member 1)
- OTUD7B (OTU deubiquitinase 7B)
- OTULIN (OTU deubiquitinase with linear linkage specificity)
- PAX8 (paired box 8)
- PCK1 (phosphoenolpyruvate carboxykinase 1)
- PCP4L1 (Purkinje cell protein 4 like 1)
- PERP (p53 apoptosis effector related to PMP22)
- PIGR (polymeric immunoglobulin receptor)
- PLSCR2 (phospholipid scramblase 2)
- PORCN (porcupine O-acyltransferase)
- PPP3CA (protein phosphatase 3 catalytic subunit alpha)
- PRELID2 (PRELI domain containing 2)
- PRLR (prolactin receptor)
- RAB17 (RAB17, member RAS oncogene family)
- RAI2 (retinoic acid induced 2)
- RBMS1 (RNA binding motif single stranded interacting protein 1)
- RHBDF1 (rhomboid 5 homolog 1)
- RSPH4A (radial spoke head component 4A)
- SDC2 (syndecan 2)
- SLC16A11 (solute carrier family 16 member 11)
- SLC16A13 (solute carrier family 16 member 13)
- SLC17A1 (solute carrier family 17 member 1)
- SLC1A2 (solute carrier family 1 member 2)
- SLC25A15 (solute carrier family 25 member 15)
- SLC25A22 (solute carrier family 25 member 22)
- SLC25A27 (solute carrier family 25 member 27)
- SLC2A2 (solute carrier family 2 member 2)
- SMOC1 (SPARC related modular calcium binding 1)
- SPACA1 (sperm acrosome associated 1)
- SPATA2L (spermatogenesis associated 2 like)
- SRD5A3 (steroid 5 alpha-reductase 3)
- ST3GAL4 (ST3 beta-galactoside alpha-2,3-sialyltransferase 4)
- STXBP3 (syntaxin binding protein 3)
- SULT1A1 (sulfotransferase family 1A member 1)
- TDRD12 (tudor domain containing 12)
- TIPE3 (TNF alpha induced protein 8 like 3)
- TM4SF4 (transmembrane 4 L six family member 4)
- TMEM139 (transmembrane protein 139)
- TMEM71 (transmembrane protein 71)
- TSTD1 (thiosulfate sulfurtransferase like domain containing 1)
- UGT3A1 (UDP glycosyltransferase family 3 member A1)
- USP6NL (USP6 N-terminal like)
- VPS41 (VPS41 subunit of HOPS complex)
- YPEL3 (yippee like 3)
- ZNF367 (zinc finger protein 367)

Decreased expression (232):
ABCA1, ABCG1, ABCG2, ABCG5, ABCG8, ABLIM1, ACACA, ADAMTS7, ADARB1, ADRB3, AHSA1, ALAS2, ALDH18A1, ALPL, ALS2CL, ARF5, ARFGEF2, ARHGAP26, ASNS, ATF6B, ATR, B3GNT2, BCKDHB, BKGD, BLNK,
BPNT1, BST2, C11orf98, C6, CA1, CAD, CADM4, CAPN8, CARM1, CCT8, CDC34, CDC50A, CDCP1, CERT1, CHIC1, CMIP, CNOT6, COMMD7, CPM, CXADR, CYB5A, DDX21, DHRS13, DHX29, DHX37,
DIS3L2, DNAJA4, DNAJC1, DNAJC13, DNASE2B, DOCK6, DPY19L3, DVL1, DYNC2LI1, EARS2, EDEM1, EHHADH, EIF4A1, ENHO, ENTPD1, EPHX1, ERC1, ERCC3, ESR1, ETNK1, EXOSC8, FASN, FBXO33, FEZ2, FKTN,
FOXA2, FOXJ2, FRMD8, FYB2, GADD45B, GAS7, GFM1, GINM1, GLRX5, GMFB, GOLIM4, GOLM2, GPAT4, GSPT1, GSR, HACD2, HDDC3, HLCS, HNRNPAB, HSP90AA1, HSPA14, HSPA4L, HSPA8, HSPB1, HSPD1,
HSPE1, IFI30, INSC, IPO4, IPO7, ISM2, JAM3, KCNA2, KDELR2, KIF13A, KLHDC10, KMT5A, KPNA1, LAS1L, LPCAT3, MAB21L3, MAL2, MAP2K1, MAPK6, MED8, MEFV, MEP1B, MESP2, METAP1, MFN2,
MID1IP1, MINDY1, MLXIPL, MME, MORC3, MOXD1, MSTO1, MTTP, MYOM3, NAA35, NDUFAF4, NHP2, NINJ1, NKX2-6, NOP56, NSUN2, NUCLEOLIN, NUDT18, NUP210, NUP54, NUP98, OSBP, OSTN, P4HA2, PAK1IP1,
PALLD, PDCL3, PI4K2B, PICALM, PLA2G6, PLAA, PLEKHA8, PMP22, PNPLA3, POLR3B, PPCS, PPP1R14B, PRELID3B, PRMT3, PRMT7, PRPF19, PTGES, PTPA, PUS7, RHPN2, RNF11, RNF145, RPL35, SACK1F, SAR1B,
SARAF, SERBP1, SFMBT1, SHROOM3, SIMC1, SLC1A4, SLC25A37, SLC30A1, SLC35D1, SLC35E3, SLC6A5, SLC9A8, SLCO3A1, SNX8, SPEN, SPSB4, STRAP, TCAIM, TFG, TGFBR2, TGM2, TIMCC, TIMM8A, TMEM150A, TMEM178A,
TMEM184B, TMEM184C, TMEM268, TMEM271, TMEM63A, TOM1L2, TOMM20, TOMM5, TOP2B, TOR1A, TPST1, TREM2, TSKU, TTC13, TTC17, TTC39B, TXN2, TXNDC5, UBXN4, UGDH, UNKL, USP10, UTP18, UTP20, VPS13D,
VPS37B, WARS2, WHAMM, XK, YBX3, YIF1B, ZNF445
